GSE189653,GSE203344 4 V 3 FLUOXETINE MOUSE
Mus musculus, Enrichr library RummaGEO DrugPerturbations 2025

Study: GSE189653, GSE203344
Set type: genes differentially expressed after treatment with a drug or compound
Resource: https://rummageo.com/

Up-regulated or higher (1321):
Dclk1, Fam184b, Pole2, Npnt, Dpysl5, Epha5, Sertm1, Tmem167, Srp72, Gsk3b, Epcam, Tbx18, Mcm9, Rassf9, Clspn, Cdh13, Mycl, Cdh8, Lgr6, Ska3, Pnma3, Cep55, Has3, Fignl1, Cacng4,
Shisa3, L3mbtl3, Cdk2, Pcdh15, Ctnnb1, Smarcc1, Tnfrsf19, Hacd4, Tmem18, S100pbp, Myct1, Etf1, Pcdha1, Gtf2f2, Hmgb1, Ednrb, Rcor3, Epb41l2, Saxo6, Prpf38a, Brca1, Selenov, Crabp1, Lypd6, Spata13,
Kntc1, Dclk2, Ddah2, Reep3, Mex3a, Arf4, Hapln3, Frmd3, Snap29, Kif20a, Agtpbp1, Tmem169, Radx, Chaf1b, Znrf2, Ndc80, Apold1, Srsf12, Dcc, Unc5c, Il23a, Cirbp, E2f3, Rnf38, Adcyap1,
Dcaf7, Cdh4, Rb1, Tcf12, Fat4, Peli1, Khdrbs2, Nono, Traf4, Cd1d1, Vsig10l, Cav1, Cxxc4, Frem2, Twf1, Knop1, Racgap1, Faap100, Ncaph, Tacc3, KIAA1549L, Col22a1, Hsd17b7, Rad54l2, Phtf2,
Stt3b, Prokr2, Ranbp17, Camsap2, Samd8, Calcrl, Gnaq, Mfap3, Prr3, Ldlrad3, Secisbp2l, Matcap1, Kif14, Pcdha6, Pclaf, Cdt1, Pinx1, Robo2, Fblim1, Pdhx, Dscam, Tnrc18, Depdc1a, Erc2, Acat1,
Fbn2, Coa7, Metap2, Cdhr1, Cd44, Cdca7, SERF1B, Rassf10, Bach2, Larp4b, Cdc42se2, Tagln2, Cdk8, Slc6a15, Tmem150c, Setd5, Thsd7b, Diaph3, Tdg, Nasp, Zfp697, Xkr4, Tex14, Ntsr1, Pcdhac2,
Slc35f1, Runx1t1, Lrrc42, Ska2, Pafah2, Rap1a, Huwe1, Tnc, Sapcd2, Col2a1, Ldah, Usp6nl, Mapk8, Cyria, Chfr, Pcsk9, Reep5, Slc40a1, Elovl4, Raph1, Epb41l4a, Spmip4, Tmem117, Irs4, Npas3,
Cdk15, Kdr, Elk3, Kcnh8, Carmil3, Akap7, Sh3d19, Ccdc116, Lig3, Pcdh12, Col9a1, Zfp488, Tspan18, Cemip2, Angpt2, Esam, Srl, Hrk, Blm, Hs6st3, Lins1, Barx2, Tmem100, Pcyt1b, Rpl5, Zfp318,
Tubb2a, Rnaseh2b, Pla2g4d, Skil, Cks2, Col26a1, Hmmr, Rbak, Ckap2, Efna2, Ube2d1, Aspm, Pitpnc1, Neo1, Mpzl1, Rdh11, Prkcq, Rhoj, Adgra3, Itga1, Klf6, Nav2, Haus2, Pycr1, Arhgap11a,
Hs3st5, Arl16, Gnb4, Sfrp1, Trib2, Sncaip, Fabp5, Lclat1, Brip1, Cdkl2, Flna, Nedd4, Bend3, Pak6, Sephs1, Ccdc50, Tmem183a, Tmeff1, Espl1, Gnal, Pcdh17, Fam124a, Xrn2, Dnmt3a, Bak1,
Gng12, Elavl4, Cnrip1, Bnip5, Hs6st2, Glce, Cep170, Gan, Bcl6b, Aspdh, Srgap2, Grp, Styk1, Sgip1, Tenm2, Csrp2, Apcdd1, Tmem181a, Nsun3, Bfsp1, Melk, Eef1a1, Col12a1, Rundc3b, Ldb2,
Sh3gl3, Adgrv1, Fam167a, Atad5, Gabrg3, Zkscan4, Rad51ap1, Klhl13, Oxtr, Nkain3, Lrrc55, Tet3, Grem2, Zfp90, Il17rd, Troap, Plppr5, Ark2c, Itgb1, Sh3glb1, Nos2, Chrna3, Brox, Zfp512b, Hmgb2,
Samd12, Ccdc40, Acp2, Dach2, B4galt6, Kctd5, Masp1, Nt5dc2, Dok4, Ccdc80, Igsf9, Hmgn2, Cip2a, Ddah1, Lrfn5, Tes, Hivep3, Pla2g4e, Rwdd2a, Hsbp1, Mapkap1, Prep, Bend4, Adamts17, Ppp3r2,
Eif4g2, Clasp1, Plod2, Fgf13, Rcn1, Smap1, Gpr85, Maged2, Far2, Jmjd4, Fhod3, Sumo2, Slc16a7, Tnks, Nid1, Mxd3, Lama4, Zpbp, Lox, Bloc1s6, Tpx2, Zbed4, Wwtr1, Slc16a2, Mycn,
Sox6, Cntn5, Dgkk, Grin3a, Ap1g1, Ccdc34, Rac3, C1qtnf6, Neil3, S1pr3, Pgap1, Ido2, Mmp25, Casp3, Ralgps2, Nnmt, Lyrm2, Tet1, Sntb1, Hmcn1, Tek, Naa25, Hacd1, Zdbf2, Slx4ip,
Bmp8b, Scn3b, Pole, Vash2, Nexmif, Traf3, Camk4, Adamtsl3, Tnr, Bace2, Desi2, Parp6, Adamts9, Nsdhl, Myo16, Mapk1ip1l, Sox7, Cemip, Hmgcs2, Acaca, Plp2, Sec24a, Tcf7l2, Ckap2l, Gabra5,
Gng2, Rsu1, Mstn, Gng3, Sema5a, Pif1, Slc17a6, Ntm, Calcr, Anapc4, Tpgs2, Fam163b, Klf7, Brinp1, Slc35b1, Slc44a5, Zfp608, Mettl6, Ptbp2, Cdh2, Mapre1, Spats2l, Golm2, Pcdh11x, Elovl6,
Sema6a, Blmh, Myo3b, Birc5, Wdr1, Fndc1, Pop4, Prdm8, Slain2, Ybx1, Tubb4a, Cysltr2, Unc5d, Cyp51, Stx7, Arhgdib, Prss35, Fnbp1l, Col8a1, Aldh1l2, Pank3, Sestd1, Tgfa, Clgn, Vcan,
Mblac2, Nxph1, Msantd3, Ctsk, Scmh1, Ncoa6, St8sia2, Eml4, Avpr1a, E2f8, Rcor2, ZNF3, Rrm1, Igfbpl1, Sinhcaf, Acot9, Ptpro, Pag1, Zdhhc2, Ssh2, Adamts6, Slc30a10, Igf1, Adamts3, Smad2,
Nwd2, Dok5, Rnd3, Ehmt1, Inpp5f, Sqle, Clasp2, Fam3c, Kif3b, Ube2c, Ak6, Snx7, Klhl14, Clec1a, Cep68, Bbip1, Eml6, Susd5, Ccdc14, Cbln2, Sox12, Hivep2, Gmeb1, Actg1, Slc17a8,
Nsa2, Chp2, Tshz1, Amer1, Hmgb3, Knstrn, Cgref1, Fut8, Erh, Mfap2, Tmod2, Ifnar1, Bmp2, Mcm6, Fam78b, Adgrl3, Cpsf2, Stmp1, Etv6, Rimklb, Meox1, Tmem182, Ankrd44, Ildr2, Peg10,
Nrip1, Meiosin, Rab3d, Cd276, Rrm2, Srd5a1, Memo1, Phf14, Ptn, Atat1, Pbrm1, Mfap4, Zdhhc12, Ttk, Prr11, Dab2, Ssx2ip, Pfkp, Lancl2, Rad23b, Bard1, Bcl2l11, Hs2st1, Sorcs1, Lrrc3,
Rabif, B3gat2, Igsf3, Rala, Sfxn1, Hycc1, Cntn1, Vangl2, Pde4d, Ccnd2, Slc31a1, Tenm3, Srgap1, Siah3, Gpr31, Map1b, Pcdha5, Shtn1, Fhl1, Ppp1r18, Ddx11, Nkap, Adamts12, Cdc42, Kif21b,
Satb1, Zdhhc21, N4bp2, Col6a3, E2f7, Sltm, Col4a1, Champ1, Sema3d, Prokr1, Prrc1, Tomm22, Micu2, Peli2, Spc25, Adamts18, Zbtb10, ZNF660, Lin7c, Sptlc2, Svbp, Dchs1, Tuba1a, Gtf2h5, Fabp7,
Rab2b, Itpr2, Sox11, Mllt11, Ecscr, Lpar2, Ebi3, Chml, Dhcr7, St3gal1, Etfdh, Cybrd1, Casp8, Col23a1, Sh3rf3, Zyg11b, Kat6a, Thsd4, Slc43a3, Abitram, Cpxm2, Dennd2c, Eprs1, Nxnl2, Nckap1,
Wdr77, Gtse1, Bend5, Myc, Pkia, Lypd6b, Ly75, Rps6ka6, Nf2, Dmrtb1, Rbms3, Lcorl, Pik3r1, Pabpc1, B3glct, Hdac9, Prrt4, Lhx9, Grik1, Topbp1, Lgr5, Usp51, Slc6a16, Mcm3, Lefty2,
Eif4a1, Jpt1, Lamc1, Knl1, Ptprk, Kdm1a, Cgn, Mkrn3, Tfpi, Tbx4, Nppa, Stt3a, Nrm, Cyp4x1, Cmpk1, Pdgfra, Asb4, Ifngr2, Tgfb2, Enpp6, B3gnt7, Arhgap36, Gjd3, Pcgf3, Nectin3,
Nras, Rgs5, Ywhaz, Eif4e2, Map9, Anxa3, Agps, Lzic, Tmprss7, Col3a1, Rbl1, Gins1, Basp1, Hrc, Stc1, Rem2, Nyap2, Hemk2, Tmem91, Dhfr, Ttll9, Pcdha12, Tdrd1, Reep1, Pbx1,
Cenpi, Sgo1, Ptprz1, Dpysl3, Crmp1, Zfp618, Ttc13, Igsf10, Adamts7, Ubap2l, Ctdspl2, ZNF35, Aff2, Ulbp1, Lhfpl3, Vwc2l, Gpc3, Rab10, Gpr21, Ppfibp1, Gpc6, Tfap2d, Amz2, Tmprss15, Sike1,
Lmbr1, Cilk1, Dnah8, Nuf2, Plb1, Lcp2, Palm3, Lsm11, Trim55, Hcfc1r1, Aplnr, Ablim3, Dnmt3b, Usp29, Syn3, Rbms1, Cenpa, Slc35f2, P2rx2, Tab2, Slc22a3, Eda, Map6, Pcgf2, Bzw2,
Sla, Cracd, Klhl5, Mpped2, Vwce, Cnksr3, Tacr1, Ptgfrn, Itga6, Sertad4, Zfp518b, Trip13, Piezo2, Sema5b, Zc4h2, Dcbld2, Casr, Arcn1, Marcks, Cdk6, Nbea, Ppic, Stk32b, Dicer1, Ccbe1,
Ptger3, Col5a2, Dbf4, Stam2, Prkx, Erc1, Ccna2, Tspan6, Bivm, Npbwr1, Pde3a, Zscan21, Atxn10, Igf2bp2, Pcdha3, Casp7, Exoc6, Ddx21, Rnf14, Enox2, Scn11a, Hmgxb4, Kcnk9, Abca1, Vsig2,
Chl1, Qser1, Bzw1, Gimap4, Adgrg2, Ncam1, Top2a, Klf11, Hmgcs1, Fign, Mastl, Aqp4, Tmem26, Carmil1, Xylt1, Nhlh2, Zfp704, Insm1, Slc27a6, Ankrd49, Faxc, Appbp2, Minar1, Cdca3, Hmgn1,
Afap1, Tmod3, Gpr17, Septin2, Tmem35a, Stx17, Ptprt, Kdm1b, Macroh2a2, Cul2, Slc26a9, Dhx57, Ilf2, Kif15, Niban1, Tcerg1l, Trpa1, Wnt5a, L3mbtl4, Msh3, Cct6a, Calu, Maoa, Adam12, Ctnna2,
Mcm10, Galntl6, Agk, Exo1, Oip5, Eif2b3, Pspc1, Fxyd7, Clec14a, Mgat4c, Krt19, Pakap, Kdm2b, Cxadr, Postn, Mbtps2, Gtf2e1, Maml3, Map3k7, Galr1, Pbk, Grip1, Gabrq, Pcdh9, Pth2r,
Il2rg, Cd200, Pdha1, Eif3l, Panx1, Nsd2, Dctn4, Nrp2, Srr, Cd24a, Sdk1, Minar2, Dip2c, Rev3l, Azin1, Gsto1, Ids, Iqgap3, Atp10b, Zfp41, Zfp422, Rybp, E2f2, Kif2c, Angptl4,
Gnb1, Myocd, Armcx4, Bex4, Fkbp1b, Rgs13, Socs2, Eci2, Akt3, Tcfl5, Elovl2, Ireb2, Mindy3, Aurkb, Pkmyt1, Cdo1, Dcx, Col1a1, Dstn, Cttnbp2nl, Pgm2l1, Cd47, Cdh11, Ccnb1, Lingo2,
Tead2, Nav3, Dock11, Nckap5, Ccser2, Clrn1, Cdhr5, Pwp1, Id2, Sgcb, Septin3, Ube2n, Ect2, Gpc2, Bud31, Rab3b, Nlrc3, Fxyd6, Dlgap5, Setbp1, Anapc1, Exo5, Opcml, Vcam1, Ets1,
Cdc25c, Hnrnpk, Sh3yl1, Tpm4, Shroom2, Vash1, Emid1, Myadm, Stmn2, Rtn3, Cntnap2, Htr7, Sec22a, Sox4, Prkar2b, Gpx7, Atrnl1, Rsad1, Ppp3cb, Nrxn1, ZNF408, Col6a6, Slc6a6, Cask, Kcnk2,
Jarid2, Cd93, Cpne8, Ctsl, Gap43, Vopp1, Tmem156, Pimreg, Ezh2, Cops5, Zdhhc9, Vma22, Kif11, Lratd2, Robo1, Kif20b, Parp11, Rnf144a, Erg, Nsd1, Lats1, Tgfb1i1, Brinp3, Ctps1, Emp2,
Haspin, Gng10, Fer, Atg12, Gnai3, Nlgn3, Gipr, Ankib1, Adgrb3, Vps36, Nid2, Draxin, Klf8, Scml4, Frmd4a, Plaa, Tor1aip2, Cenpe, Hbs1l, Mtpn, Sulf2, Ash2l, Nfib, Tmem131l, Ing4,
H3-3A, Cdca7l, Apex1, Abhd5, Thsd7a, Kif23, Cdca2, Wdpcp, F2r, Gpm6a, Znrf3, Cdk1, Ddias, Prmt8, Magee2, Dcakd, Slc25a17, Ptma, Lpl, Daam1, Gpr173, Pum3, Sec23a, Tmsb10, Dera,
Lst1, Idi1, Stradb, Mpp2, Arhgap20, Ncapg, Mc5r, Uck2, Zfp462, Ttc28, Pcdh18, Stard7, Mcu, Tmem254, Zfp46, B3galnt1, Ugcg, Slit2, Nusap1, Cdk4, Mlf1, Atoh1, Eeig2, Rps2, Zfand2a,
Ccdc138, Clcf1, Neto2, Nit2, Sfr1, Tmem178b, Kif18b, Fam111a, Rnf180, L3mbtl1, Cnot9, Stam, Rab34, Pla2g3, Tbc1d24, Map4k4, Klhl23, Apaf1, Clmp, Gphn, Pdzd2, Ndnf, Sobp, Wdr36, Trim24,
Rbbp8, Slco5a1, Erln, Tanc2, L1cam, KIF4A, Rap2a, Pappa2, Tmx1, Sfmbt2, Fyn, Smc4, Xpr1, Asxl3, Jazf1, Mdga1, Ppp1r14c, Cdv3, Sgcd, Slc41a2, Poglut3, Tex15, Adam19, Apc, Rhobtb1,
Cpa1, Pcsk5, Akap6, Fndc9, Dync1li1, Cdc16, Cdh6, Cdh24, Pus7l, Hapln1, Usp43, Egfr, Hmgcr, Cdc42ep3, Snca, Rbm3, Vil1, Txn1, Zbtb34, Marcksl1, Slc16a1, Uhrf1, Slc39a8, Rfx7, Ppp2ca,
Tktl1, Mki67, Alg5, Pcdha9, Map3k1, Plxna2, Col15a1, Abcc9, Parp8, Pou2f2, Esco2, Pcdhac1, Slitrk5, Sptbn1, Isoc1, Washc5, Gjd2, Gyg1, Arrdc4, Ppp2r2b, Nol4l, Acr, Gask1b, Egfl6, Tead1,
Ednra, Amdhd1, Adamts5, Nts, Eif2s1, Slc35f5, Slco1c1, Marchf1, Ptx3, Klhl32, Otogl, Bdh1, Nnat, Atxn7l3b, Idh1, Satb2, Uchl3, Aldh1b1, Zfp57, Il1rapl2, Lck, Oxct1, Nav1, Rtl9, Tekt2,
Plpp5, Ncan, Lss, Sox5, Dcaf10, Marchf4, Zfp354c, Parpbp, Cxcr4, Abhd17c, Fzd6, G6pc2, Spast, Aldh1a3, Ccnyl1, Tbc1d16, Negr1, Kpna2, Coro2a, Rnf2, St6gal2, Prr36, Dvl3, Sh3bp2, Zcchc12,
Rflnb, Pdzrn3, Ddx42, Polr2d, Cenpf, Slc7a3, Slc7a1, Bgn, Plppr1, Sbf2, Pcdh19, Ide, Ext1, Sfrp2, Dchs2, Cers5, Nxpe4, Slc39a6, Lrp8, Tshr, Ddr2, ZNF558, Sema3a, Atf7ip, Magel2, Tpk1,
Lmnb1, Stag3, Arpc5, Elp4, Lrrc8b, Alox5, Fbn1, Pak1ip1, Pcdha2, Ino80c, Alg14, Dhrs7c, Hip1, Smarce1, Arhgap28, Adamts16, Ticrr, Dph5, Prc1, Bub1, Itgb3, Kcp, Tceal8, Slc38a4, Stox1,
Gdpd2, Mapkbp1, Mest, Adgrl2, Zic3, Trpc5, Shcbp1, Parvb, Snx4, Mmrn1, Alg10, Cbll1, Srsf2, Pdik1l, Foxm1, Rras2, Gng4, Dyrk2, Glra2, ZNF362, Edaradd, Ska1, Csnk2a1, Slc16a14, Slc38a5,
Mis18bp1, Nhlh1, Myb, Cdca8, Gnptab, Ankle1, Sh3bgrl, Sox3, Cntn6, Map2k4, Mip, Nln, Dusp2, Dkk2, Mms22l, Cadm1, Epha3, S100a11, Gja4

Down-regulated or lower (1658):
Pgpep1l Aurkaip1 Gabrd Isca1 Creb3l2 Rgs14 Sh2d5 Baz1b Cpt1c Rnh1 Rorc Rps3 Mrps14 Bok Tppp3 Sfrp5 Adcy2 Numa1 Wipf3 Epdr1 Msrb2 Hspbp1 Pef1 Slc39a4 Lpin1
Plekhm2 Rufy1 Slc4a11 Fbxl16 Ankrd34a Thap11 Rnf144b Rbck1 Kmt2a Iscu Hax1 Plekhg3 Necab2 Ppp2r5a Itprid2 Rffl Cytl1 Nrtn Slc12a6 Gpat3 Zmym1 Tmem59 Slc8b1 Mtcl1 Mideas
Kcnc2 Rbbp5 Tmem59l Pip4p1 Cxxc1 Sgsm3 Lzts2 Epor Acrbp Rnf166 Ndrg1 Gripap1 Sin3b Mxd4 Nrsn2 Ccnl2 Nol3 Arc Atg101 Tesc Tzmp1 Nab2 Slc25a25 Septin4 Rab37 Rnf39
Adgrf4 Kcnab1 Prcd Maob Pdxk Ksr1 Lsm7 Tspo Hspb8 Grin2c Ldhd Vti1b P4ha1 Kremen1 Amacr Emilin2 Hsf1 Plin4 Klhdc7b Prkag1 Eef1a2 Rrp1 Tmem25 Fam53b Ghitm
Shroom1 Lmna Jph1 N4bp2l1 Cyb561d1 Thbs4 Amt Masp2 Cpm Eno2 Dalrd3 Ppp1r1b Avpi1 Cbr3 Pkm Cd274 Sulf1 Rarg Ppm1f Por Ppme1 Dnajc4 Trh Dcxr Rnf112
C1qtnf5 Srrt Eml3 Itgam Mtnr1b Acacb Adarb1 Ubr2 Gjb1 Piwil2 Icmt Dnajb1 Ccdc167 Nagpa Mllt6 Slc12a5 Atf6 Chi3l1 Cdadc1 Socs5 Rnf8 Clmn Syne3 Gnl1 Med28
Dnajc15 Ccdc12 Bcl7b Smco3 Ruvbl1 Adgrb1 ZNF236 Cbx7 Lgi3 Mthfsd Slc27a1 Mib2 Sap30l Zscan20 Ypel3 Metrnl Uckl1 Dhx33 Gcc1 Dstyk Tsen15 Ptpn3 Rnf207 Itgb2 Clstn1
Entpd3 Sytl1 Hsd17b8 Iqsec3 Mta3 Fryl Atp10a LOC728392 Eftud2 Dnm1 Dnajb2 Hectd3 Mapk8ip2 Ankrd35 Vps11 Sorl1 Ddit3 Fn3k Plekhg5 Stat1 Ass1 Plec Adam15 Ncoa3 Atp6v1e1
Jund Myh7b Rab3gap1 Noc2l Upf1 Gipc3 Sort1 Zfyve26 Kcnk12 Sipa1l1 Cabp1 P4htm Kcnh2 Usp54 Aldh2 Bod1 Peli3 Kazald1 Zbtb7b Stard10 Ndufa13 Spag1 Baiap2 Clic6 Espn
Trp53i13 Ddo Prr5l Pip4k2c Ddx41 Gjb6 B3gat3 Cnot12 Sh3bp1 Ip6k1 Atmin Wnt6 Megf8 Ficd Cfap298 Etv3 Dnlz Tmem39a Ralbp1 Tyro3 Aspg Plekhb1 Mapk14 Arhgef10 Dact3
Rnf227 Kmt2d Per3 Afg1l Alad Tnfrsf25 Camk2g Lzts3 Jade2 Uap1l1 Nr4a1 Tgfbr3 Tanc1 Rps10 Hint2 Rpl13a Vps18 Dkk3 Mast4 Mepce Elfn2 Ilrun Rdm1 Lap3 Irf3
Kndc1 Ccdc51 Kbtbd11 Kbtbd2 Sez6l2 Dennd5a Csrp1 Sbk3 Kl Ttc32 Ddrgk1 Taf6 Fau Ccdc149 Atg13 Chdh Dcaf11 Pgrmc2 Tmem144 Ntn5 Pnrc1 Emc1 Itpr3 Ypel2 Evc
Dpcd Kifbp Eps8l2 Sema3b Rnf213 Pacsin3 Relt Pkd2l1 Arhgef17 Sh3glb2 Pcnt Enpp2 Slc23a2 Ap1s1 Tpi1 Efcab12 Synpo2 Klhl2 Ctss Slc2a12 Ppp1r11 Slc35f6 M6pr Cmtm4 Tpd52l1
Uqcc2 Pde8b Plcxd1 ISOC2 Aopep Ncdn Otud5 Amigo1 Aspa Pde8a P2rx4 Lgals3bp Tincr Cnpy3 Aebp1 Tmbim1 Ca4 Acp6 Ube2g2 Slc6a4 Ankrd11 Lancl1 Mettl3 Khk Dctn1
Klhl26 Dnajc12 Hrh3 Ino80b Aldoa Grk2 Fn3krp Arhgef3 Camk2a Ccdc124 Ubxn11 Arnt2 Slc6a17 Cox4i2 Ift54 Kcnb1 Sult4a1 Ncaph2 Renbp Abcf2 Tmco4 Evi2a Pitpnm2 ZNF180 Phospho1
Fads6 Klhl21 Ap5s1 Ociad2 Kif1c Tmem151b Commd4 Arfgef2 Rex1bd Oaz1 Lrg1 Nkain4 Mboat7 C1qa Tprg1l Bckdha Spns2 Dspp Zbtb17 Tmem106c Htatip2 Zc2hc1c Fuz Sft2d2 Plpp7
Lamc1 Trappc12 Aldh3b1 Cds2 Hadhb Nrip2 Bhlhe41 Ttr B3galt5 Mob2 Aff1 Susd6 Gad1 Nrn1l Dnase1l2 Tcn2 Ca2 Tacr1 Rasgef1a Rap1gap Sart3 Flii Pptc7 Aifm2 Arhgef18
Dennd11 Rabl6 Pi4k2a Itpkb Snph Rab15 Fam117a Rabepk Rundc1 Ddx23 Atp6v0a2 Ephx2 Map7 Tmem107 Coq8a Txlna Coq2 Setd7 Stx4a Actr1b Ift172 Smcr8 Nwd1 Ptpn13 Scn2b
Ctdsp2 Nop53 Tsnax Lonp1 Psmc5 Ccdc92b Prodh Rnf114 Cep250 Ngb C2cd2l Tnk2 Calml4 Nsf Crebl2 Mrtfa Gtf3c1 Srf Got1 Znhit3 Dnajc27 Esrra Rapgef2 Camkk1 Chrd
Usp48 C1ql2 Cry2 Adk Sdf4 Sesn1 Ankrd40 Smad7 Evc2 Ndufs7 Rps6ka4 Klc2 Sqstm1 Ppm1k Ppp1r16b Syf2 Mtch1 Psap Wnt10a Mppe1 Drd2 Mfge8 Tmem198 Pigz Prag1 Oaf
Mtmr12 Adora1 Gzmm Cchcr1 Mpp1 Mprip Slc7a14 Zbtb7a Junb Rbp4 Mlc1 Gpx4 Slc25a33 Arrb1 Nudt9 Rcsd1 Pagr1a Fbxo34 Rpe65 Kif5a Phyhd1 Tex52 Ltbp3 Ccdc157 Hipk1
Azin2 Pip5k1a Kcng2 Apoe Ppfibp2 Pi4ka Trim66 Smad3 Map4k2 Lamp5 Rskr Atpaf1 Kcnj4 Nfe2l1 Hexa Grhpr Panx2 Pak1 Cdc37 Zfp692 P3h4 Whrn Atg16l2 Cpped1 Gskip
Smim12 Prnp Kctd1 Wfdc2 Egln2 Ccdc9b Galnt16 Abhd8 Iqsec1 Cox17 Selplg Eno4 Ttc39b Banp Spint2 Erbb3 Pck2 Zkscan6 Ablim2 Rps15 P4ha2 Mbd2 Eci1 Itgb4 Ipo8
Adprs Trem2 Coq8b Dusp1 Slc39a2 Gpbp1l1 Sun2 Gldc IFI27L2 Wdr25 Nmral1 Plaat3 Bag5 Epn2 Zfyve21 Pde1b Gtf2h4 Upp2 Fcsk Acsl6 Lrrc10b Mocos Arhgef25 Ankrd33b Bahd1
Ankrd53 Dnal4 Slc20a1 Plxnb1 Naaa Ppfia3 Stim1 Klc3 Tmem14a Tut1 Plekha3 Fkbp8 Jdp2 Prkcd Fgfr3 Nphp4 Mcfd2 Idh3g Tbc1d17 Lrrk2 Tmem250 Flcn Carmil2 Usp20 Mfrp
Wee1 Kif17 Tfdp2 H2aj Slc4a5 Mt3 Ark2n Phkg1 Ahnak Zswim9 Gga3 Tef Arfrp1 Thpo Ctdspl Wdcp Fhdc1 Abcg1 Elk1 Rhob Kcnq2 Plekha6 Itgb5 Agfg2 Ttll11
Hdac6 Ppcdc Bin1 Slc2a1 Cyp19a1 Mcoln1 Bicdl1 Pxmp2 Atg14 Guk1 Col16a1 Mtf1 Vps33a Fmo2 Gprc5b Rpusd1 Cebpa Itga10 Usp30 Fah Rplp1 Fxr2 Sntb2 Ptgds Scara3
Noxred1 Atp9b Map2k7 Znfx1 Nadk Ypel4 Drc7 Polg Itm2c Tmcc1 Get3 Deptor Pcolce2 Rusf1 Tns1 Immp2l Faim2 Rbm10 Carns1 Hpca Wdr24 Stimate Rnf167 Ensa H6pd
Jun Anapc13 Plk5 Slc50a1 Coa5 Prob1 Marf1 Snrnp70 Kirrel2 Mon1a Atp2b2 Ucp3 Adam8 Lrrc1 Ano8 Hsf4 Syde1 Abcf3 Ahcyl2 Srp68 Faah Nkx6-2 Tiam1 Synj2 Cpeb1
Smarca2 Zfand2b Supt4a Aggf1 Fndc8 Dohh Zfp185 S100a1 Ppp1r37 Inafm2 Pcif1 Poll Abtb1 Gga1 Cog6 Chchd10 Slc9a2 Ddit4l Cfp Zbtb40 G6pc3 Med13l Prg4 Trpm2 Tomm34
Ccm2 Plpbp Adss1 Siva1 Ppp1r3g Plekho2 Trnp1 Surf1 Slc13a4 Soat1 Extl1 Prdm15 Agmat Ctsd Usp19 Pwp2 S1pr1 Ca12 Kcnk13 Fxyd3 Sirt4 Anxa5 Kat8 Dock5 Sun1
Tnnc1 Efhd2 Tapbp Heph Sptbn4 Cyld Fcgrt Stat5b Zhx3 Efhd1 Nptx1 Tlnrd1 Prss53 Nckipsd Aoc2 Ppl B3gnt2 Ncs1 Pithd1 St3gal3 Fam234b Abcc5 Il11ra1 BOLA2B Flrt1
Mycbp2 Slc16a11 Git1 Galnt9 Plch2 Nr2f6 Calcoco1 Abhd12 Rhpn2 Ccdc92 Bicral Tmc6 Kcnab3 Gtpbp1 Hlf Clec11a Scn4b Galnt6 Vill Stk35 Cds1 Habp4 Pop5 Qdpr Ptpn14
Nsmf Klc1 Rasd1 Dcaf8 Slc24a4 Crebrf Pcnx2 Src Pou3f3 Ldb3 Capn1 Ogfod1 Gabarapl1 Cdk18 Bcr Ak4 Plin3 Tmem63a Trip10 Retsat Prickle1 Twf2 Myh9 Mycbpap Stat6
Samm50 Rhobtb2 Exd2 Pfdn5 Tmem185a Sart1 Inafm1 Lin52 Guca1b Dnmbp Efr3a Tnni1 Rps27a Rps14 Fggy Wdr45 Phldb1 Tmem64 Spire2 Ivd HLA-DQA1 Rfx1 Ttc7 Rilpl1 Tbc1d10a
Plscr2 Fbxl14 Bbln Tceal3 Adcy9 Pcmt1 Ca14 Prelp Tmed4 Cntfr Pwwp2b Nmnat3 Mapk8ip3 Gne Ramp1 Pcgf1 Slc23a3 Hdac11 Ism1 Cfap99 Mxd1 Zfp622 Tsc1 Cgrrf1 Pctp
Tmem205 Idh3b Kcnj9 Nt5dc3 Sertad1 Adamtsl4 Numb Eif3k Ldhb Cmc2 Tmem80 Fam120b Insyn1 Tnfaip6 Tomm20 Sdha Tbc1d2 Sec14l5 Arhgef4 Pld3 Unc5a Grk3 Hpn Lrp11 Gfod1
Suox Fmnl1 Cdan1 Lpcat4 Hcn2 Olfm1 Tapbpl Tyk2 Hspa1l Yap1 Zfp296 Pex6 Dusp28 Kcna2 Auh Fbxo44 Sugct Zer1 Tgfbr3l Cap2 Ptprn Dhx38 Pacsin2 N4bp1 Scn1b
Epop Igf1r Lrp1 Pnkd Gapdhs Mvp Rtkn Fuom Zfp106 Cfap74 E2f6 Rom1 Snx1 Mtarc2 Irag1 Cul9 Pgs1 Aebp2 Ccdc137 Clasrp Ccdc22 Usp2 Dcaf1 Ctxnd1 Baalc
Ppara Mypop Oprd1 Ets2 Chchd7 Paqr6 Usf2 Gpnmb Prr18 Gas2l1 Cpne9 Abt1 Pstpip2 Tmcc2 Pdk4 Eva1a Ovca2 Ptprj Psat1 Dmtn Snx11 Cyp46a1 Tcirg1 Ap3m2 Marchf2
Snap25 Diaph1 Mpp2 Ankrd63 Ndufaf8 Prrt3 Farp2 Scand1 Fkbp2 Pmm1 Tmem52 Stk32c Efemp1 Phlpp1 Snta1 Arhgap32 Ccdc85b Hps6 Htra1 Peak1 Arhgef19 Stard8 Six4 Pnpla7 Hpcal4
Dexi Pou6f1 Tmem278 Gabrr2 Sptb Ctsb Acad10 Map3k4 Jcad Zfp664 Klc4 Kcnt1 Ccdc9 Rtn4rl1 Kcng4 Pip5k1b Cplx1 Nr1d1 Gnai2 Dennd4b Dnaja4 Kcna1 Rab11fip3 Plekhm3 Pdk2
Tmem268 Enpp4 Map2k1 Iffo1 Mlph Pank4 Rap1gap2 Slc49a3 Zgpat Apbb1 Scly Map3k3 Asphd2 Il17rb Clpb Rabac1 Vcf1 Cavin1 Ephx1 Mapk10 Adamtsl5 Slc27a2 Tmem72 Aifm3 Mapk11
Nxpe3 Sys1 Il15ra Madd Paqr5 Elmod3 Aass Plxdc1 Dusp14 Cideb Pex5l Mamld1 Sik3 Adrb1 Rreb1 Phlda3 Usp35 Cnnm1 Mxi1 Slc15a4 Kctd10 Igfbp6 Kctd2 Myo1d Folr1
Ndufb10 Cyfip2 Sdr39u1 Edc4 Pfdn2 Urod Elmo3 Mroh7 Cldn10 Alox12b Inf2 Snurf Trip6 Tnnt1 Utp4 Pgbd5 Smim1 Cmtm5 Hipk4 Ermn Tspan33 Acad8 Xpo7 Atp11a Pdcd7
Gpr62 Fbxo2 Ppef2 Pfkm Dhrs7 Ift22 Kcnj13 Ntaq1 Itih3 Fam13c Mrpl48 Prdm2 Ctsz Dok3 Ptk2b H3c13 Degs2 Clk3 Cplane2 Pet100 Septin8 Ddn Yy1 Tpp1 Zfpm1
Mroh5 Dtnbp1 Psmb8 Glul Wipf2 Per2 Plcd3 Wasl Leng1 Pbx2 Tmod1 Fbxl12 Tap2 Nr1h3 Csrnp1 Bbs2 Mink1 Dennd6b Nat9 Dlk1 Suclg1 Klf15 Lrrc20 Castor2 Fth1
Rxra Smpd4 Osgin1 Cit Exoc3l4 Ptpn11 Rptor Ace Rnf223 Ankrd24 Tob2 ZNF280B Rcan2 Dnajc16 Letm2 Rgl1 Zbtb4 Gls2 Nmt1 Npr2 Sptbn5 Aktip Cela1 Smoc2 Cep97
Neurog3 Nos1ap Aplp1 Cactin Borcs6 Slc35b4 Pgap6 Ppm1m Gfra4 Dmtf1 Ppp1r3c Otud1 Tsen54 Hhatl Ndufv1 Kat14 Dcph1 Nxt1 Nudc Irf9 Ddi2 Gnb5 Npc1 Bcas3 Ndufb4
Ankrd9 Cdc14b Bicd2 Cebpb Copz2 Trmt1l Herpud1 Ankrd54 Afap1l1 Slc19a2 Tppp Depdc7 Ptpa Psma1 Copg1 Anks3 Pink1 Pls1 Tprkb Jph3 Kcnab2 Rbks Tmem202 Amotl1 Galnt17
Mettl21a Hapln4 Cops7a Mdh1 Igsf8 Phyhip Padi2 Hspa1a Rcc2 Hebp1 Endov Krt80 Inpp4a Sft2d1 Wwox Sbds Hapln2 Nek9 Stard3 Rasl10a Tacc1 Ppp1r9b Dnase1 Map3k14 Urgcp
Syne1 Nfs1 Tamalin Ndrg2 Mras Sfi1 Rhog Spice1 Dedd2 Prdx5 Fam217b Neurl1a Atp6v0e Penk Sirt7 Katnal1 Clip4 Gramd1b Ogdhl Kif13b Daam2 Alkbh5 Cmtr1 Cracdl Rab28
Fbxo31 Brms1 Tle6 Snx33 Josd2 Imp3 Ca11 Tm2d3 Map1a Snf8 Dpm3 Trpv4 Glg1 Tsr2 Napepld Cxcl14 Srsf9 Hspb1 Ngef Arl2 Lgi4 Miga2 Gstk1 Gpr137 Mapk4
Fam107a Jade1 Sstr3 Ppp4r4 Ndrg4 Cox5b Tspyl2 Phf1 H3-4 Ifitm10 Aldh7a1 Rpl9 Lysmd2 Pbxip1 Slc39a14 Flt1 Gmpr Vwa8 Fhad1 Prr13 Tmem276 Abcc4 Rpl38 H2ac19 Babam1
Ttll3 Anxa7 Prkcz Elac1 Abhd6 Etv5 Tbc1d9b Lratd1 Rnf220 Cd79a Fancg Per1 Srxn1 Csnk1g2 Scrn3 Irak2 Gpt2 Klhdc7a Tmem119 Aven Itpr1 Man2a2 Rhot2 Wdfy3 Nherf1
Acy1 Ezh1 Clec16a Stac2 Cry1 Cdip1 Phaf1 Il33 Rps21 Cpeb3 Dnah1 Acot11 Mical2 Aox1 Usp11 Pygm Ptcd1 Synpo Ptpn21 Pitpnm3 Abhd14b Igfn1 Slc6a8 Tcea2 Inpp5j
Fxyd1 Stk11 Sod1 Cys1 Rin1 Ppp1r16a Irf1 Pstpip1 Ubn1 Rims3 Hyou1 Ankub1 Sgsm1 Adra2c Fbxo27 Sec14l2 Ezr Myadml2 Idua Bola3 Aldoc Slc25a14 Kash5 Pcsk2 Rasgrf1
Hsph1 Flywch1 Hspa2 Oplah Ntsr2 Pcbd2 Tom1l2 Pip4k2a Fmn1 Kcne2 Dpp7 Niban2 Man2b2 Fis1 Wrnip1 Them6 Cyth1 Rbm47 Rundc3a Alkbh2 Amh Myh7 Ubxn6 Foxo4 Hddc3
Ccdc136 Suds3 Emc10 Itpka Fam78a Olfml1 Cd82 Ccdc28a Parp4 Stk38l Mapk12 Tspyl1 Man2c1 Tbc1d22a Macrod1 Mttp Dynll2 Clu Gata2 Utrn Pla2g15 Fastk Dbndd2 Ppp1r12c Mid1ip1
Crocc Slc60a1 Mettl16 Sdf2l1 Smad6 Ryr1 Acot13 Thbd Sh3rf2 Ncoa1 Pdlim1 Gpr108 Prkar1b Ckb Laptm4b Tpgs1 Smdt1 Spag6 Coq9 Rexo4 Gpr37 Dnd1 Ppip5k1 Actr8 Ap1b1
Arsg Apod Cst6 Rad51d Trio Nr1h2 Tbkbp1 Cabp7 Mast3 App Efcab14 Kcnh1 Dgkz Pfkl Klhl40 Gpt Yjefn3 Cdc25b Abca2 Mtln Ppp1r13l Cryab Drap1 Chmp4b Cipc
Wipi2 Map3k11 Mroh8 Akap8l 6430548M08Rik Dgkg Lats2 Rab24 Cyb5d2 Ift43 Xdh Repin1 Rab11fip4 Sgsm2 Wdr97 Dmac2 Pmch Nrsn1 Ero1b Rnaseh1 Rida Zdhhc1 Bcl2l2 Fbxo33 Tns2
Dapk3 St6gal1 Ctnna1 Dbp Nbl1 Ciao1 Etnppl Ampd2 Inmt Col8a2 Jakmip3 Pcgf5 Cables1 Itch Pcsk1n Sowahb Il17ra Bhlhe40 Aak1 Comp Ctsf Safb2 Otud7b Gadd45b Tinagl1
Cdk9 Pcp4l1 Arhgap39 Plekhh1 Spart Sec14l1 Camk2n1 Glt8d2 Mansc1 Ppp1r3f Ltk Dcdc2b Anln Tdrp Ccdc117 Stx16 Cox4i1 Bloc1s4 Rabep2 Prxl2b Gpld1 Crebzf Uqcc3 Rapgef4 Frmd6
Lurap1l Anxa11 Fam76a Fam53a Tmco6 pc Urb1 Gstt1 Zfp771 Xbp1 ZNF831 C1qb Ippk Fam174a Adra1d Pacsin1 Otud7a Mat2b Lpgat1 Lamc2 Tgm2 Gaa Igf2r Tm6sf2 Slc4a2
C1qtnf4 Nat8l Ttc7b Parp12 Scn8a Adi1 Pik3ip1 Coa6 Daglb Camta2 Ppp1r14a Msx1 Stk11ip Cep104 Supt6 Rasd2 Ring1 Cdk10 Kcnj11 N4bp3 Orai3 Use1 Ak3 Rgs16 Eeig1
Dcun1d2 Cyb561 Ier5 Dpy19l1 Syt7 Sdc4
